FTSJ3
Homo sapiens, Enrichr library LINCS L1000 CRISPR KO Consensus Sigs

Set type: genes differentially expressed after knockdown, knockout, mutation or overexpression of the named gene
Resource: https://maayanlab.cloud/sigcom-lincs/#/Download

Up-regulated or higher (245):
ANKRD10, USP47, CD9, FGG, HMBOX1, ZIC1, PPP1R14B, DDX21, LMO3, DDAH1, KHDRBS3, ITM2A, AGT, CAPN3, AGPAT5, MTUS1, PMEPA1, MID1IP1, PTHLH, BRD4, TSPYL5, MAP7D1, STC1, FABP7, SERPINA1,
LAMB3, DRAP1, TAGLN, EFNA1, CLPX, TRIM29, VTCN1, AK1, EDNRB, TNFRSF12A, HOXC6, TPSB2, CLTB, MAFB, SERPINB2, HSPB8, TBX3, SPON2, CADM1, LIMCH1, ELN, WASF2, CITED1, ANGPTL4, GNG11,
ZBTB18, FOSL2, KLK10, PTPRE, BCAM, PGGHG, GPX7, GAB2, CENPE, FRS2, PPL, LPAR6, HOXD1, AKR1C2, TPSAB1, GRIA2, DCN, AREG, USP16, IFI44L, ZNF654, AHNAK2, F13A1, PCP4, GRK5,
BAZ2B, PPP2CB, CREB5, DST, POSTN, PTN, ZNF395, ANK2, ASPN, GEM, PNMA2, PPP2R2A, AKR1C3, DPP8, PIEZO2, FN1, SLC75A1, COL6A3, SC5D, REXO2, MLLT11, TMEM158, PMAIP1, CD55, ZBTB35,
NFATC3, KRT17, TGFBR3, LIF, RBP4, SIK3, ARAP2, IGFBP5, AUTS2, OPHN1, GAREM1, GPM6A, S100A9, MAP4K4, VSIG4, ERG, TIMM9, SLC35G2, MAF, ABCA1, CX3CR1, MMP3, BCL3, IGFBP6, NOP2,
ACTN4, EIF5, LAMC2, DLC1, PFKP, SOX9, PELI2, RYBP, NRP1, SOX4, NEFM, C4BPA, FGA, ANKRD12, KRT14, TM4SF1, KMT5B, AKR1C1, EML1, CLEC2B, KLF7, ODC1, RUBCNL, SOBP, FAM13A,
SMAD1, CCDC86, RAPGEF5, SH3BGRL3, ALOX5AP, HOMER1, HOXC10, ARHGDIB, LUM, PCDH9, SLC25A46, TLE4, ARHGAP17, PPP1R16B, SELENOP, ITCH, ZW10, PCCB, COXFA4L2, TSPAN7, TCF4, LMNA, PRSS21, GADD45A, PXDN,
AP2A2, TFPI2, CCP110, CLEC3B, ABCG1, HDAC9, FLRT3, EXOC5, TGFBI, KPNA4, PCDH17, NDRG1, AGAP1, FGB, SCD5, ASPH, PRNP, CD44, CBLB, RTN2, RPS6KA2, PHF20L1, DMAC2, CRYAB, ZEB1,
GPM6B, ID2, LRIG1, TPPP3, CD163, FRMD4B, EMP1, SPATS2L, ZMIZ1, IL32, CHIC2, ASPA, MALL, CIAPIN1, GULP1, ARHGAP29, DDX10, YBX3, UBR5, CPE, LRRFIP1, RTN4, CXCL14, DCHS1, FOLR1,
TACSTD2, PTS, APOH, CYB5R2, HSPA1A, JMJD1C, PMM2, MN1, ADGRF5, RELB, STC2, MGLL, ETS1, MGP, ITGA6, RNASE1, ZFHX4, ARID1A, CALCA, RUFY3

Down-regulated or lower (246):
ABCC4, ABR, ACOX2, ACP5, ACSF2, ADA, ADA2, ADAMDEC1, ADD3, ADGRG2, ADH1C, AGR2, AK4, ALDH1A1, ALDH1A3, ALDH2, ALDH5A1, AMZ2, ANXA6, APMAP, APOBEC3A, APOBEC3B, AQP9, ASF1B, ASH2L,
ATOX1, ATP2A3, BIRC5, BPGM, BRCA1, CASP8, CBR4, CBS, CCK, CCL19, CCL5, CD40, CD48, CD59, CD86, CDCA4, CDH1, CDK14, CDT1, CENPX, CETN2, CFH, CHIT1, CLCA1, CLU,
CNPY3, CREBL2, CREG1, CRELD2, CSF2RB, CST1, CSTA, CTH, CXCL9, CYBA, CYFIP1, CYP1B1, CYP27A1, DAP, DCPH1, DCXR, DEFA5, DEPTOR, DNMT3B, DSP, DUT, EAF2, EAPP, EDN3, EIF1AY,
EIF2AK1, EIF4A3, EIF4EBP1, ERAP1, ERLIN2, ERP29, ESR1, FABP4, FAIM, FASN, FBXW2, FGFR3, FKBP11, FLOT2, FOSB, FZD5, G6PD, GAD1, GALNT12, GALNT7, GCAT, GCH1, GGH, GINS1, GINS2,
GLB1, GNPTAB, GSAP, GSTO1, GSTZ1, HADH, HEXB, HMGB2, HMGCR, HMGCS1, HMGN4, HS3ST1, IARS2, IER2, IFT27, IGSF6, IL7R, INSIG1, INSL3, ITGB3BP, IVNS1ABP, JCHAIN, KLHDC3, KRT18, KRT20,
KRT8, LASP1, LLGL2, LTA4H, LXN, LY6H, LYZ, MAD2L1, MAGEA12, MAGEA3, MAGEA6, MAT2B, MIA3, MINPP1, MLPH, MMP9, MSMB, MSMO1, MTMR4, MUC2, MUC4, MUC5B, MYBL1, NANS, NAT1,
NEK2, NIPSNAP1, NMRK1, NPR3, NPRL2, NQO1, NQO2, NUP37, NUSAP1, OAT, OGFOD3, OXCT1, OXLD1, P4HB, PBX1, PCGF2, PCK2, PCNA, PCTP, PCYOX1L, PDE6D, PDIA3, PIP5K1B, PIR, PKP4,
PLEKHF2, PLPBP, PPIB, PPP1CB, PPT1, PRKACB, PRPF4, PSCA, PSIP1, PSPH, PXMP2, PYCR1, RAB11FIP1, RARRES1, RBM3, RBM8A, RCN1, RMND1, RNASEH2A, RPA3, RPS6KA1, RRM2, RSL24D1, SCD, SEL1L3,
SELL, SEMA3C, SERPINI1, SH3BGRL, SIRT5, SIVA1, SKP2, SLC15A2, SLC1A1, SLC2A10, SLC31A1, SLC37A4, SLC38A10, SMARCD2, SMCO4, SNAP23, SNX10, SORD, SPATS2, SPCS3, SPINT2, SRC, ST6GALNAC2, STK10, SUB1,
SUPT4H1, SYNGR2, TBC1D9, TCEAL2, TDP2, TFF1, TIPRL, TK1, TMEM106C, TMEM14A, TMEM14B, TNFAIP2, TOR3A, TPD52, TRAPPC3, TRIP13, TRMT1L, TSPAN13, TXNIP, UNG, WIF1
